Lin28A Modulates Splicing Programs GSE71012 1
Homo sapiens, Enrichr library RNAseq Automatic GEO Signatures Human

Study: GSE71012
Set type: genes differentially expressed between conditions of a GEO RNA-seq study

Up-regulated or higher (250):
CHRNB2 IFITM3 PCSK6 CGN ALDH3B1 LARGE2 RTN4RL2 NPR3 TMEM198 MMD2 IFI44 PML EPHA2 GAS6 LMNB1 NGFR SCML1 PNPT1 SMAP2 IGSF9B HLA-B CTSL DDO E2F7 LTB
BTN3A2 SHANK3 GALNT18 AC009299.4 CNTNAP1 PARP10 IFI16 PARP9 APOL3 DGLUCY PPARGC1B BTN3A3 LAMP3 SIRPA EZHIP SP100 CTC-559E9.9 SYNGR3 IFITM1 EGLN3 HLA-A ITGA5 PSMB9 STAT1 IFNL2
PARP12 IFIT1 SPATS2L IFI27 UNC93B1 RTL9 ERAP1 YRDC SYT17 VCX3A KCNN3 OAS1 C4orf46 TNFRSF8 GFY TMEM97 P2RX7 GBP4 BATF2 VPS26C CLCN2 IRF1 PLAGL2 UBA7 JADE3
DDX60L RSAD2 MAT1A TRIM34 HERC5 NLRC5 ISG15 VGF HERC6 ZDBF2 LAMC1 NRIP1 IFNL3 UNC13A CH25H SYPL1 B3GNT3 HLA-E TAP2 GBP1 IL15RA PRDM11 IFNL1 INSIG1 XKR7
ZBTB47 XAF1 CHRD POLH CASP7 KIRREL1 AMIGO3 ZNFX1 LGALS3BP NAV2 LIF GASK1A IFIT3 PARP14 PADI1 NPTXR IFI6 MCAM USP18 BSN HYAL1 HSPB9 TPPP SPATA2 TRIM22
CEACAM1 CAVIN1 TRIM21 DTX3L ETV7 CCL5 NPNT NALF2 F2RL1 UBE2L6 MAGEB6 CDK18 IFI35 TNFAIP3 CYP2S1 PROCR IGF2 BTN3A1 IFIH1 XK MX1 TRAF5 TMEM62 SAMHD1 CASKIN1
RIGI PSD4 IFIT5 MLKL AC254788.1 NR3C1 ANKRD46 RAET1L OAS3 CDK6 SH3D19 GEMIN5 FAS MAGEC2 SYPL2 APOE ERAP2 PLAAT4 HLA-C ACTA2 DCAF8L2 CDH3 PLSCR1 GJB2 IFIT2
RTP4 PCGF5 B2M IFI30 STOM CPNE7 APOL1 ADGRE5 COL6A1 RORC XXBAC-BPG181B23.6 PLOD1 SAMD9L MYL9 TYMP LHFPL6 EPSTI1 AGAP2 TLR3 TRIM14 SHFL CMPK2 DHX58 MAPK8IP2 CFB
TFEB XXBAC-BPG246D15.9 PTPRU SECTM1 TAP1 PODXL2 LAMB3 MMP15 RAB3IL1 TRANK1 DDX60 LGALS9 TEX19 BST2 ADAMTSL4 SYP HLA-DRA UBASH3B KRT17 JAZF1 CNTFR MAGEA10 BGN SMIM13 U82695.5
OAS2 OASL SOAT1 AP3B2 RP11-977G19.10 SLC16A1 TMEM151A SCN3A HSPG2 IL22RA1 IFI44L CERCAM PKD1P6 TRIM69 IFITM2 TMEM145 PSMB8 ARAP3 SMPD3 HLA-F P4HA2 HELZ2 SLC15A3 INSYN1 ASIC1

Down-regulated or lower (250):
AASDHPPT, ABCC5, ABLIM1, ACTR2, AHCYL1, ALCAM, ALDH2, ALDH5A1, AOC1, AP2B1, AP3M1, API5, ARB2A, ARPC5, ARPP19, ATF2, ATG2B, ATP6V1C1, ATP6V1D, ATP8A2, ATP9A, B4GALT1, BCAS1, BCAS4, BLOC1S2,
BMPR2, BNIPL, BPNT2, C3orf38, CAPN2, CAPZA1, CAPZA2, CASK, CBX5, CD2AP, CD36, CDC50B, CDIN1, CDS1, CEP170, CERS6, CETN2, CGNL1, CHMP3, CHP1, CLN8, CLSTN2, CNNM4, COPG2, CPA4,
CPD, CRK, CTD-3074O7.11, CUL4B, CUL5, CWC27, CXXC4, CYP2B7P, DACH1, DCAF12, DCPH1, DDI2, DDX50, DDX6, DHX57, DMD, DNAJC22, DRC9, DTWD2, DUSP16, DYSF, EEF1A1, EEIG2, EIF4EBP2, ELL,
ELMOD2, ERMP1, ESD, FAM217B, FAM32A, FECH, FITM2, FRA10AC1, FRAT1, FRS2, GALNT5, GDE1, GLCE, GLUL, GNB4, GPAM, GPR107, GPR137B, GPR37L1, GTF2E1, GTF2I, GTF2IP1, GTF2IP4, H2BC8, HAVCR2,
HBP1, HEATR5B, HMGCLL1, HNRNPA0, HNRNPA1, HNRNPUL1, IBTK, IDS, IGFBP5, IGSF3, IL13RA1, INO80B-WBP1, IREB2, ITGB1, ITGB8, JKAMP, KCNMA1, KDM2A, KIAA0232, KIF5B, KITLG, KLF8, LGI1, LIMA1, LITAF,
LONRF2, LRBA, LUZP2, MAN1A1, MAOB, MAPRE1, MAVS, MB, MBOAT2, MCRIP1, MCU, MCUR1, MECP2, MEF2D, MKNK2, MMGT1, MTHFS, MUC16, MXD4, MYH9, MYOF, MZT1, NANOS1, NCOA2, NDST4,
NEBL, NEURL1, NIPAL2, NNT, NQO1, NUDT3, PAFAH1B1, PARM1, PARVA, PBX1, PBXIP1, PC, PCDH18, PDSS2, PELI1, PFDN4, PGAP3, PGR, PHACTR1, PHACTR2, PHAX, PIK3C2G, PKP1, PLAAT3, PPFIBP1,
PPIP5K2, PSMD10, PXMP4, RAB13, RASL11B, RBM18, RBM24, RBM3, RBMS2, RCC2, RHOBTB1, RNF11, RNF5, RP1-34B20.21, RP11-680E19.2, RPL13A, RTN4, SBDS, SCOC, SERTAD4, SGMS2, SH3BGRL, SLC25A24, SLC35D2, SLC35E2B,
SLC4A8, SLC9D1, SMARCC1, SMIM14, SNX4, SOD2, SORT1, SOX4, SOX5, SPTLC2, SPTLC3, ST6GALNAC6, STS, SUDS3, SUSD2, SYNE1, SYNPO, SYT1, SYTL2, TBC1D3K, TBL1X, TENT5C, THAP12, TMCC1, TMEM263,
TMEM87A, TMEM9B, TMX4, TOMM20, TOMM70, TPRG1, TRIM55, TSPYL1, TUBA1A, TXNRD1, UBE2A, UBE4B, UBFD1, UBXN2B, UGCG, UVRAG, VPS41, VTI1B, WDR26, WDR37, YTHDF3, ZFAND6, ZNF638, ZNF664, ZNF778
